Organism: Mus musculus (genes given as human orthologs)
Source: Harmonizome dataset RummaGEO Gene Perturbation Signatures
Set type: gene perturbation
Association: gene-gene perturbation associations by differential expression of genes across RNA-seq samples from NCBI GEO
Measurement: gene expression by RNA-seq

Increased expression (1122):
TJP1, RAI14, MYO1B, PPM1G, CRIP2, UBA1, CCR3, SYNPO2, PROCR, SLC15A2, AMMECR1, SRC, ALAD, PHLDB1, PYCR2, SMOX, ETV5, HSPD1, APLP1, HEBP2, TUBB2A, MYL9, IL17RD, ENG, RBFOX2,
HSPH1, EPAS1, GJC2, TMEM98, RFLNB, YBX3, ARL6IP1, SHCBP1, EDN1, ITPRIP, SERPINH1, PARVA, AHDC1, NFIC, RSU1, MPDZ, PTGFRN, SPC25, QSOX1, LPP, CFH, IRS1, CLCN2, UCP3, PDIA4,
ZNF687, OSBPL5, ITPRIPL2, AXL, AVPI1, IGSF8, H6PD, SPIC, ST6GALNAC4, BANK1, PPM1F, ADAMTS4, PEX19, KHDRBS3, RAB11FIP3, ERFE, IL1A, EVL, PARD3, GOLIM4, GAS1, ENC1, MMP14, TNK2, CPNE1,
SLC35A1, DBP, GJD3, HEBP1, RIPK3, TSLIG3A, NABP1, ACVRL1, DMWD, ERCC6L, CCT6A, CDH5, ZNF618, KANK2, CXCL12, SHF, IGFBP5, CDK1, SRGAP3, SGMS2, RAB27B, ESAM, MDGA1, CTPS1, CALD1,
SLC6A17, NETO2, CLMN, ACACA, PSMB3, RUNX3, PLS3, SPNS2, CISH, SUCLG2, RBBP7, SMAD5, CDCA4, FARP2, ARIH2, COPG1, EBF4, TTC28, NGF, CSF1, PTPRD, ADAMTSL5, STARD6, GHRL, HIF1A,
CAV3, SNN, KIAA1614, DIS3, COL11A1, NRP2, FBLN1, PTPN21, AVPR1A, DDIAS, PTPRS, DNAJA2, NID2, INHBA, ANO8, MTCL1, BEND3, PRRX2, OAT, GPR153, LPCAT2, ASPM, CAPN2, PIK3R3, ARMCX2,
MYEF2, NR2F1, RBPMS2, MGMT, SULF1, MORC4, C11orf24, AJUBA, CXCL14, CCN4, TPX2, SAMD14, TRIM16, SCX, KDELR2, DEPDC1, PRC1, CHRDL1, TRH, TCP1, JUNB, PLOD2, GALNT18, SLC25A4, MMD,
ACTA1, NDC80, UCHL3, NPR3, PSMB6, CKAP2, CCDC80, SLC22A23, CIART, EVA1A, KPNA4, ADH7, SEC14L1, CRABP2, CCDC9B, ESD, MFGE8, MAP1B, SPATA13, PARPBP, PDGFC, BGN, RASIP1, P4HA1, RASGRP4,
CDR2, PFKFB3, PRAF2, CSGALNACT1, EPB41L3, ACKR2, KCNH2, GINM1, UTP6, CFAP300, F2R, TPM4, DLG1, GSTO1, CYB5R3, WWTR1, NIBAN2, OAZ2, KCTD10, MMP11, SMO, PXYLP1, TBC1D9, GJA1, SMYD1,
EPDR1, NANOS1, CRHBP, C1QA, ZNF503, FGF13, STMN2, THBS1, ECT2, COBLL1, CAMKK1, IER2, EGR2, MAP1A, GPC1, MTHFD1L, GNA15, USP22, PTCH1, S1PR1, IGF2, HMGB3, MUC3A, AQP1, CCDC85B,
ACAN, PBX1, TRAF4, CLIC4, PER3, TGFB3, TRIM45, POP4, PRXL2B, HOXA7, EFNA5, IL17RA, CRIM1, CTNNA1, CFP, FAS, PAQR9, SEMA3B, DERA, PRSS23, ABHD8, ADAM23, TMEM86A, CMBL, LPIN3,
PAFAH1B3, SP9, PXDN, SLC7A7, F7, AURKA, MASTL, ITPR1, RHBDD2, GPR39, PRRX1, EXD1, LDLRAD4, SOX4, ZCCHC14, HES1, CEMIP, EPHB3, UBE2C, FZD7, NELL2, TEAD2, SMARCA5, DOLK, LOXL3,
RAB3IL1, MYO19, CENPA, CD276, ADAMTS12, DDR2, CTSC, ASAP3, AIMP2, FKBP7, HSD17B10, NKD1, NASP, CCR1, HIVEP2, SUFU, PPIC, SP5, RADIL, FARP1, PLAU, CLSTN1, GRB14, SEMA3A, EGR1,
RTN4RL1, SYT13, VCAM1, SOX11, FSCN1, PDE4D, CALM3, CHD3, KIF11, PTK7, AP2M1, RANGAP1, MYBL1, PLEKHA5, IRX5, CENPF, MAP6, SLC20A2, WDR6, ZDHHC8, THBD, SYNJ2, NDC1, GAPDH, LMNA,
SIX1, ADAMTS5, ECE1, SCARF1, DUSP6, RNF11, SEMA5B, LY75, MCC, TTC3, CGNL1, H1-0, ANO10, SHISAL1, DTYMK, MR1, ZWINT, H2AC19, CNN3, KPNA2, GGT5, FUCA1, BST1, PTGR1, PMEPA1,
HABP4, RAB30, IGSF3, MYH10, TNFSF8, GPRC5A, NUDT4, LYAR, GFRA1, KIF20A, ASAP2, DOCK7, CCT3, CLDN7, TDRP, EPB41L2, SPRY1, CREM, DYNC2LI1, PECR, SRP72, SQSTM1, NEDD4, BICD2, RNF145,
HARS1, SRXN1, PYGO1, JUP, PILRA, SHROOM4, PHACTR4, AMOTL1, DDX31, FBN1, ABCC1, SARDH, COL8A1, AIF1L, MEGF6, CKS1B, TPBGL, RPLP0, TFRC, LRRC75B, FRMPD3, KLF11, SGO2, RABEPK, DNAJB5,
PCDH7, LRIG3, SEPTIN11, SYNPO, GPS1, PRKCA, TNFRSF21, LAT2, ITGAD, EXOC4, XRCC1, CEP250, SAE1, SCARA3, CCNE1, GLT8D2, TIMP2, ZRANB3, NACC2, CEMIP2, BHLHE40, EMCN, BUD13, CISD1, ANGPT4,
AK1, OBSL1, BMPR1A, GALNT10, SFRP1, CENPE, FGR, PSPH, CTXN1, YWHAZ, TTC39B, FZD1, ITSN1, DLG5, VDAC1, MEX3A, CIP2A, ARMCX6, FBXW8, CAPRIN1, LRP6, TUBA1B, ZCCHC24, MCOLN2, MACROH2A2,
TUBB4B, MTHFD1, KRT19, OLFML3, HNRNPA1, RUSC2, CH25H, SESN3, ASS1, GRB10, RGMA, TMEM179, CITED2, NR1D2, KLHL26, TAGLN, NCAPD2, SHOX2, TXNRD3, BPHL, TUBA1C, XRCC5, AMOT, PARD6G, SPAG5,
VCL, OSGIN1, MAGEE1, RAB12, PLPP5, NFKBIZ, CLEC7A, FKBP9, SVEP1, SGCE, HSPA4, OGN, TBC1D2, FCHSD2, CDK4, NHS, HS3ST1, ARHGEF17, CHAF1A, SLC25A37, ACTA2, CKS2, SEPHS1, HJURP, ABCE1,
TIMM17B, ZNF532, ARSG, PLK2, UCK2, IGFBP7, GXYLT2, FAM20C, BCAR1, THSD4, GALNT3, ROBO4, BOC, BCAT1, TACC2, SLPI, CAVIN2, BMP4, SLC12A7, CHST1, UNC5A, TCF19, IRAG1, FAM20B, PLXDC2,
PCLAF, NID1, S100A16, ARHGAP28, LIF, UHRF1, ZDHHC18, FKRP, EGFL7, CLIP2, UBLCP1, SERTAD4, NHERF2, AIG1, PLXNA4, CXXC5, CDON, HAT1, CRTAP, DLGAP5, EXT1, CMKLR1, NQO1, CD40, CHST2,
PDLIM5, NEK2, BOD1, ARF1, WDR1, NTRK3, PALM2AKAP2, RNF187, CCNA2, KLHL30, CEP295NL, RET, ANXA2, SELP, NLN, THAP12, ENPP5, TRIM67, DMPK, MRPL41, SCN1B, HOXA10, ABRACL, RGL1, MEGF10,
PAWR, FHDC1, ANLN, PLK1, PTPRZ1, STBD1, PHLDA1, XXYLT1, IFT80, TTC9, PEF1, FOSL2, MMP17, HTATIP2, RFC3, PIMREG, IFI30, PTPRB, SMARCC1, FLNB, ATP8B1, TLR2, GLRX5, LGR4, CLMP,
FNDC1, MSRB3, CRLF2, PEA15, FOXM1, FANCA, DGAT2, AK8, PARM1, SHC2, CD79B, GAREM1, PHLDA3, ANGPTL4, TGFB1I1, FHL2, STOX2, ACTG2, MYADM, AMZ1, LINGO1, PRMT1, FBLN5, MLF1, MRC2,
MAP3K7CL, CEP164, SERPINE2, MYLK, SHANK3, MS4A7, BIRC5, TAGLN2, MAP2, ADAMTS14, TP53INP2, FOXD1, ADAMTSL4, TNFRSF9, KLF2, KLHL22, GDF11, TSPAN4, SCUBE3, NES, GNAI1, CD38, RBPJ, CD248, NPM3,
RAPGEF3, RIMS3, FOXP4, PLAUR, BOK, ADGRA2, MCAM, BICC1, TSPOAP1, MAP4K5, FBLN2, COL5A2, LIMA1, RPA1, CNN2, PIEZO2, MXRA8, CENPN, P2RX4, KCNMB1, BTG1, ATXN1, ADAMTSL3, SLC22A4, BTBD10,
CDC42EP1, ATIC, ALDOC, RRM1, DCAF4, ACP3, DPYSL3, ACOT7, SOX10, CSRP2, PLEKHF1, CCDC184, LRRC15, NEDD9, SYDE1, HOMER3, CNN1, ATP2B4, DUSP8, RAB6A, ATP6V0D2, RNF10, MS4A14, SYMPK, AGA,
HDLBP, PLXNA1, GLI3, ARHGAP35, HMGN1, JCAD, TM4SF1, MOXD1, GPC4, CDC37, SEMA3C, ADGRL4, TBX18, ACTN1, HGSNAT, PRKG2, SMCO4, POLR2M, ALDH18A1, UGDH, TMSB10, RAB4A, EMP2, WBP1, COMTD1,
BTBD19, LURAP1L, FGF2, SKI, PALM, CSTB, SATB2, TMC7, TBC1D31, HEG1, TSPAN2, KIRREL1, BDNF, CD22, B4GALT2, AWAT1, MEGF9, ITGB7, GPSM1, ICAM1, MMACHC, ATP5F1B, NOS3, YAP1, RCN2,
IL21R, TPM1, CHSY1, GOLM1, TFDP1, LRCH2, TUBB, RARG, BMP1, WLS, STK10, RYK, NPM1, GLRA1, CDC42EP3, NLGN2, PCOLCE, SPTBN1, PDZRN3, MARCKSL1, CST6, TGFBR2, MACO1, FAM114A1, MID1IP1,
RACGAP1, TUBA1A, FGF7, MFAP5, MYCT1, GAB1, CD320, AHR, MBTPS1, SLC48A1, IFFO2, DACT3, ARHGEF28, PER2, VIM, JADE1, SELENOH, RSPO2, YWHAQ, FKTN, KANK1, CYS1, CAMK2G, SH3D19, PRR7,
TEF, LRRK1, SEMA5A, SLC18A1, LBP, ATL1, MICU2, PJA2, NT5E, UCHL1, RIOK2, UBE2S, PTGS2, SDC2, ATP6V0A1, NAV3, BZW2, MMP27, IER3, NME6, ZEB1, TSPAN10, OCIAD2, SLCO2A1, AKTIP,
TOP2A, SORBS1, DDB1, CA8, CALU, PREX2, RIPK2, PDLIM7, CARHSP1, PLPPR2, MGLL, STARD13, ALOX5, WNT10B, SPP1, AFAP1, EPOP, SLC24A2, CDKN2B, NFKB2, BSCL2, PLK3, NGFR, SLC45A3, HAS2,
UTP4, DGLUCY, PLSCR2, PTK2, DCBLD2, ANKRD6, PSTPIP1, MMP12, RGS12, CDC20, FGFRL1, NR1D1, POLE, ATP9A, PTPN14, PTPRF, LTBP3, CCT7, ADGRF5, TIMP3, KLHL13, DHCR7, FOLR2, ALDH1A2, PRDX1,
MYCL, MEGF8, MCM4, ANGPT1, SAMD4A, IL33R, MICAL3, CCT2, DAB2IP, SFRP4, CCND2, MYOC, PTGIS, UBAP2, PFN2, PCDH19, RRAS, PHLDB2, MMP8, PLAAT3, NRCAM, ACSBG1, TRIM59, NAP1L1, PSMC3IP,
SLIT2, DNAJA1, AMOTL2, ACTB, EXOC3L2, TRAPPC6A, UMPS, HS6ST2, SUMO1, RHOBTB3, SPARC, TLE2, DNAI4, MARCHF3, PITPNM2, NFIB, PDLIM1, PUS7, CSRP1, ISL1, PRICKLE2, SLC2A6, MXD3, PRDX5, APLN,
CELF4, ESM1, SULF2, SAPCD1, WNT4, NUF2, ZBTB47, TSPAN9, RRP9, FABP5, TNFRSF11B, SELENON, TXNRD1, IL4R, CENPI, EIF5A, RHBDF1, NEXN, LAMB1, RHOC, LOX, PLEKHG2, ABCA1, IPO5, NFE2L1,
SH3PXD2A, PTPRM, ROBO1, HTRA1, TUBB3, DNAJC10, TRPM8, LRRC4, KIF1A, H3-4, HSPB1, XIRP1, CCNB1, MYOM1, ME1, NCKAP1, SAMD5, XIRP2, FAM171A2, PLXNB1, KRT80, FAM20A, CA2, GAREM2, SLC25A1,
EPHB4, NUCLEOLIN, GTSE1, COTL1, PRDX2, TPM2, FOXC1, AMBP, CFL2, AHCYL1, HOXA11, IGDCC4, PALLD, CELA1, PIF1, DLC1, KLHDC8A, SH3BP4, RUNX2, EPB41L1, NTNG2, CKAP2L, ODC1, IGSF10, IER5L,
ATXN10, CHPF, EPHA7, ACTG1, HSP90AA1, ARHGEF40, CTSL, PSMA4, ITGB1, HID1, PCNX1, TUBB6, MRM1, HDHD3, ITGA11, TP53I11, CCNB2, NUCKS1, ITGAX, IGFBP4, LRP3, C9orf50, CAVIN1, HNRNPA0, TMPRSS6,
MORN4, CDC25C, BACE1, DIAPH3, CRLF1, FRMD6, G3BP1, DBN1, SEPTIN9, LAMA1, FADS2, KIF2C, EVC2, NUP205, KIF26B, MAGED2, CDKN1A, CORO2B, SLC16A9, DDAH2, MAFF, TROAP, IRX3, LHFPL1, STON1,
ACTN4, UNC13B, MAP4, H1-2, SMAD3, CYP19A1, KPNB1, CYB5B, MTAP, CCND1, EMX2, AOC3, CTTN, SERPINA12, KCNJ10, FSTL1, ARHGEF18, S100A6, GLIS2, SRPRB, SYTL1, WFS1, KANSL2, OXT, ZC3H7B,
FHL1, BCR, HMMR, CX3CL1, RALGDS, SLC20A1, PECAM1, PLVAP, SACK1D, PLCG1, GCSH, EGFR, ITGA3, RRM2, COQ10B, NSG1, SCCPDH, STIP1, CDR2L, HBEGF, COL16A1, LRRC32

Decreased expression (1033):
ABCA7, ABCA9, ABCB7, ABCC5, ABCD1, ABCD2, ABHD12, ABHD15, ABI1, ABR, ABTB1, ACAA2, ACADM, ACER3, ACSL5, ACTR3, ACTR5, ADAM12, ADAM22, ADAM33, ADAM8, ADAMTS1, ADAP2, ADCY2, ADGB,
ADGRE5, ADM, ADRA2A, ADRA2C, ADRB1, ADRB2, ADSS1, AFTPH, AGAP1, AGGF1, AGO4, AGTRAP, AIM2, AKAP10, AKAP8L, AKIRIN1, ALAS1, ALCAM, ALOX5AP, ANAPC15, ANAPC16, ANG, ANKRD16, ANKRD33B, ANKRD39,
ANKS1A, ANKZF1, ANTXR2, ANXA5, AOPEP, AP1B1, AP1S2, AP3D1, APBB1IP, APLP2, APOBEC1, APOC2, APPL2, ARAP2, ARFGEF3, ARHGAP15, ARHGAP17, ARHGAP19, ARHGAP22, ARHGAP25, ARHGAP31, ARHGAP4, ARHGAP45, ARHGAP9, ARHGDIB,
ARHGEF1, ARHGEF11, ARHGEF6, ARID3A, ARID3B, ARL11, ARL13B, ARL14EP, ARMC12, ARRB1, ARRB2, ARRDC1, ASB4, ASCC2, ASMT, ASPNAT, ASXL1, ASXL2, ATF3, ATF4, ATF6, ATF7, ATG13, ATG9A, ATP1A1,
ATP1B3, ATP2B1, ATP2B3, ATP6AP2, ATP6V1B2, ATP8B4, ATRX, AUP1, B3GALNT1, B3GALNT2, B3GALT5, B3GNT3, B3GNT8, B4GALT6, BACH2, BAZ2A, BAZ2B, BBX, BCAT2, BCL2L1, BCL2L11, BIRC2, BIRC6, BLMH, BLTP1,
BLTP2, BLVRA, BMAL1, BMF, BPTF, BRD7, BRF1, BRINP3, BRPF1, BSN, BTK, C16orf54, C19orf38, C19orf47, C1QB, C3AR1, C5AR1, C6orf62, CACNA1A, CACUL1, CADM1, CAMK1D, CAMKK2, CAMTA2, CAPN5,
CAPZB, CARD19, CARD9, CASP9, CBL, CBX7, CCAR2, CCDC166, CCDC71L, CCDC88B, CCNL1, CCNL2, CCNY, CCPG1, CD14, CD24, CD274, CD300LB, CD300LF, CD37, CD52, CD55, CD5L, CD68, CD72,
CD84, CD93, CDC37L1, CDC42SE1, CDK20, CDK6, CDKN1B, CDKN1C, CDS1, CDS2, CDT1, CEBPB, CEBPG, CELF2, CEP85, CEPT1, CERK, CERS2, CFAP58, CFAP90, CHD2, CHD7, CHD9, CHKA, CHKB,
CHN2, CHST3, CIAO3, CIC, CIPC, CLCN7, CLK1, CLN3, CLN8, CLOCK, CMAS, CMPK1, CMTM3, CNRIP1, COLEC12, CORO1C, CORO2A, CORO7, COX7A2L, CPEB2, CPSF7, CRACR2B, CRLF3, CRYAB, CRYBG1,
CSF1R, CSF2RB, CSMD1, CSRNP1, CTDP1, CTDSP1, CTNNB1, CTNNBIP1, CTNS, CTSH, CTSS, CTTNBP2NL, CUX1, CX3CR1, CXCR4, CYB5R1, CYBB, CYBC1, CYP26B1, CYP4V2, CYRIA, CYTIP, DAPK1, DAPP1, DBNL,
DBT, DCAF11, DCK, DCXR, DDHD1, DDI2, DDIT4, DDX17, DENND10, DENND1A, DENND4C, DEPTOR, DFFA, DGKD, DGKZ, DHDDS, DHRS9, DHX9, DIAPH1, DIAPH2, DIP2B, DMXL1, DNAAF8, DNAJC5, DNASE1L1,
DNMBP, DNMT3A, DOCK10, DOCK2, DOCK3, DOCK4, DOT1L, DPEP2, DRAM2, DUSP1, E2F2, EBI3, EDEM1, EEPD1, EFHD2, EFNB1, EHD3, EIF2AK1, EIF4EBP2, EIF4G3, ELF1, ELF4, ELMO1, ELOVL5, ELP2,
EMILIN2, ENO2, ENTPD1, EP300, EPB41, EPS8, EPS8L1, ERO1B, EWSR1, EYA1, EZH1, EZR, FAABTP, FABP4, FABP7, FAM117B, FAM120A, FAM13A, FAM168B, FBH1, FBLIM1, FBXL5, FBXO22, FBXO8, FCHO1,
FCHO2, FEM1C, FER1L5, FERMT3, FERRY3, FES, FEZ2, FGD2, FGD3, FGD4, FGD6, FGF10, FGFR1OP2, FKBP15, FKBP5, FLCN, FLI1, FMNL1, FNBP1, FNIP2, FOXJ2, FOXN2, FOXN3, FOXRED2, FRAT2,
FRMD4A, FRMD4B, FYB1, GAB2, GAB3, GAK, GALC, GALNT1, GANC, GAPVD1, GAS7, GATC, GATM, GCC2, GDAP2, GDPD5, GFRA4, GGA3, GIGYF1, GLYR1, GMEB2, GMFG, GMIP, GNAI2, GNG2,
GNPTAB, GNS, GPATCH3, GPNMB, GPR107, GPR155, GPR183, GPR31, GPR65, GPSM3, GPX3, GRAMD1A, GRK2, GRN, GRPEL2, GSDMD, GSR, GTF2IRD2, GUK1, GUSB, HACD2, HCLS1, HDAC1, HDAC4, HEATR1,
HEATR5A, HELZ2, HERC1, HERC2, HERPUD2, HEXA, HEXB, HFE, HGF, HIP1, HIPK1, HIPK2, HIPK3, HK2, HK3, HMGA2, HMGN2, HNRNPA2B1, HNRNPF, HPS3, HSDL1, HSPA5, HSPB7, HTR2A, ICA1,
ID1, ID2, ID3, IDH1, IDH3B, IDUA, IFNGR1, IGF2BP2, IGSF6, IKBKB, IKBKE, IKZF1, IL10RB, IL11RA, IL15RA, IL18BP, IL27, IL6R, IL6ST, IL7R, INPP5D, INPPL1, INTS6L, IPMK, IRAG2,
IRF2, IRF5, IRS2, ISYNA1, ITGA5, ITGA6, ITGAL, ITGAM, ITPRID2, ITPRIPL1, JADE2, JAML, JDP2, JRKL, KANSL1, KAT5, KATNA1, KCNJ2, KCNK13, KCNK6, KCNN4, KDM7A, KHNYN, KIAA0040, KIAA0930,
KIF3B, KLF13, KLF6, KLF9, KLHL24, KLHL35, KLHL6, KLHL9, KMT2B, KMT2D, KMT5C, KNOP1, KYAT1, KYNU, LAMA3, LAMP1, LAMP2, LAPTM5, LARP4B, LDLRAD3, LDLRAP1, LENG8, LGALS3, LIPG, LNPEP,
LPL, LPXN, LRMDA, LRP1, LRP2BP, LRPAP1, LRRC27, LUC7L3, LY86, LY9, LYN, LYST, MACF1, MACIR, MACROD1, MAF, MAFB, MAFG, MAGT1, MAMDC2, MAN1A1, MAN1C1, MAN2A1, MAN2B1, MAN2C1,
MAP1S, MAP3K1, MAP3K3, MAP3K6, MAPK14, MAPRE2, MARCHF8, MAST3, MAU2, MAZ, MBD5, MBD6, MCL1, MCOLN3, MDH1, MEF2A, MERTK, MFSD6, MIF4GD, MILR1, MINDY3, MINK1, MKRN1, MLLT6, MLXIP,
MLXIPL, MNT, MON2, MORC3, MPP1, MRGPRE, MROH1, MRPL44, MRTFA, MS4A4A, MSL1, MTDH, MTFR1L, MTHFS, MTM1, MTMR3, MTNR1B, MTSS1, MTUS1, MXI1, MYC, MYCBP2, MYD88, MYO10, MYO1F,
MYO1G, MYO5A, MYO9B, MYSM1, N4BP1, NAAA, NAMPT, NAPSA, NAT9, NAV2, NBEAL2, NBR1, NCEH1, NCF1, NCF4, NCKAP1L, NCOA3, NCOA7, NCOR1, NDUFS5, NEK9, NFAM1, NFIL3, NFKBIA, NFYA,
NHERF1, NHLRC3, NHSL3, NIN, NIPBL, NISCH, NKAPD1, NLRP3, NLRX1, NMRK1, NPC1, NRG2, NRG4, NRN1, NRP1, NSD1, NSUN6, NT5DC1, NT5DC2, NUMA1, NUMB, NUS1, NXF1, OGFRL1, OGT,
OMA1, OR2W1, OSBPL11, OSBPL7, OSBPL9, OSER1, OSTF1, OTUD5, OXR1, P2RY6, PACS2, PAG1, PAK1IP1, PAN3, PAOX, PAPOLA, PAQR4, PAQR7, PARVG, PCDHA6, PCF11, PCNT, PCP4L1, PDE12, PDE1B,
PDPN, PELI2, PER1, PEX13, PGAM1, PGAP6, PGK1, PHKA2, PHKG2, PIAS1, PICALM, PIK3C3, PIK3CB, PIK3CG, PIK3R1, PIK3R5, PIP4K2C, PISD, PITPNA, PKIB, PKN1, PLA2G7, PLAC8, PLAC9, PLCB2,
PLCB4, PLD4, PLEKHA1, PLEKHM1, PLEKHO2, PLGRKT, PLIN2, PLOD1, PLP2, PLTP, PLXDC1, PMP22, PNISR, PNN, PNPLA2, POGK, POLD3, POSTN, PPDPF, PPM1H, PPP1R12C, PPP1R15B, PPP1R3B, PPP1R9A, PPP2R5C,
PPT2, PREX1, PRG4, PRKACB, PRPF18, PRPF38B, PRRC2C, PRSS16, PSD4, PSEN2, PTBP3, PTGDR, PTGER2, PTK2B, PTPN1, PTPN12, PTPN22, PTPN7, PTPRJ, PTPRO, PTX3, PWWP2B, PXK, QPCT, RAB15,
RAB21, RAB32, RAB5B, RAB5C, RAB7A, RAB7B, RAC1, RAC3, RADX, RALB, RAMAC, RAPGEF5, RASA1, RASAL3, RASGRP3, RASSF2, RASSF4, RASSF5, RASSF8, RBFA, RBM33, RBM47, RCAN1, RCAN3, RCSD1,
RELL1, REM1, RESF1, RETREG1, REXO1, RFXAP, RGL2, RGS1, RGS17, RGS18, RILPL2, RIN3, RINL, RMND5A, RNASE4, RNF103, RNF115, RNF144B, RNF150, RNF167, RNF169, RNF38, RNH1, RNPEP, RNPEPL1,
RPL11, RPS6KA3, RPS6KL1, RSRP1, RUFY1, RUFY2, RUFY3, RXRA, S100A10, SAFB2, SAMHD1, SAP30, SBF2, SCARB1, SDC4, SDF2L1, SDR42E1, SELENOP, SEMA4D, SEMA6B, SENP2, SERINC3, SERINC5, SERP1, SFI1,
SFRP2, SFT2D2, SGK1, SGK3, SGPL1, SH3BGRL2, SH3BGRL3, SH3BP5, SH3BP5L, SH3KBP1, SH3PXD2B, SHTN1, SIAE, SIGLEC1, SIK1, SIPA1, SIRT2, SIRT7, SKIL, SLA, SLC12A6, SLC13A5, SLC15A4, SLC16A10, SLC16A7,
SLC26A1, SLC26A11, SLC26A2, SLC27A1, SLC2A3, SLC30A7, SLC31A1, SLC35A5, SLC35F5, SLC37A2, SLC38A12, SLC41A2, SLC43A2, SLC46A3, SLC66A2, SLC6A6, SLC6A8, SLC7A8, SLC8B1, SLC9A7, SMAP2, SMPDL3A, SNX1, SNX32, SNX5,
SOAT1, SOD2, SORL1, SPAST, SPEF1, SPEN, SPHK1, SPI1, SPTLC2, SPTSSA, SPTY2D1, SRGAP2, SRI, SRRM2, SRRT, SRSF5, SRSF6, SSH2, SSH3, ST3GAL1, ST3GAL4, ST3GAL5, ST6GAL1, STAB1, STAG2,
STAMBPL1, STARD5, STARD8, STARD9, STAT6, STK4, STOM, STON2, STX3, STX7, STXBP2, STXBP5, SULT1A1, SYCE1, SYNE1, SYNGR1, SYNJ1, SYVN1, SZT2, TAF8, TAFAZZIN, TAGAP, TAL1, TALDO1, TBC1D13,
TBC1D14, TBC1D16, TBC1D17, TBK1, TBPL1, TBXAS1, TCEANC2, TCF25, TCF7L2, TCIRG1, TCP11L2, TECPR1, TENT5A, TENT5B, TET3, TFAP4, TGFBR1, TGFBRAP1, THAP2, THOC2, TIFA, TIGD2, TIPARP, TLE3, TLE4,
TLR4, TLR7, TLR8, TLR9, TM6SF1, TMED10, TMEM106A, TMEM154, TMEM164, TMEM170A, TMEM179B, TMEM254, TMEM267, TMEM268, TMEM271, TMEM38B, TMEM50B, TMEM82, TMEM87B, TMEM91, TMOD1, TNFRSF11A, TNKS, TNN, TNS1,
TOGARAM1, TOP1, TOR4A, TP53INP1, TPCN1, TPCN2, TPD52, TRAF3IP3, TRAM1, TRAPPC10, TRAPPC14, TREM1, TRERF1, TRIM21, TRIM6, TRMT2A, TRNP1, TRPM7, TRPV2, TSC1, TSC22D3, TSPAN14, TSPAN33, TSPAN7, TXNIP,
UBA7, UBE2D2, UBN1, UBN2, UBP1, UCKL1, UCP2, UNC13D, USO1, USP25, USP8, UTP23, VAPA, VAV1, VCP, VIPR2, VPS13C, VPS4B, VSIR, WAS, WASF2, WASHC2C, WDFY1, WDFY2, WDFY3,
WDR26, WDR3, WDR5, WDR91, WIPF1, WNK1, WSB1, WWP1, XBP1, XDH, YAE1, YIPF4, YPEL5, YWHAH, ZBED4, ZBTB16, ZBTB8A, ZCCHC7, ZDHHC14, ZDHHC7, ZFC3H1, ZFYVE26, ZFYVE28, ZMIZ1, ZNF217,
ZNF263, ZNF362, ZNF592, ZNF646, ZNF697, ZNF704, ZNF746, ZSWIM4

Gene list: GSE167886_2_v_0_chd7_mouse
osteo strain c57bl/6 bone marrow mesenchymal stem cells age 4 weeks old induction wt vs osteo strain c57bl/6 bone marrow mesenchymal stem cells age 4 weeks old induction chd7 ko (RummaGEO, )
Study: GSE167886
Link: https://rummageo.com/term-search?q=GSE167886
